Organism: Rattus norvegicus
Source: Enrichr library DrugMatrix
Set type: genes differentially expressed in rat or human cells and tissues after a compound
Resource: https://ntp.niehs.nih.gov/drugmatrix/

Up-regulated or higher (299):
Jun Lrpprc Pfdn1 Stat2 Srrm2 RGD1561181 Wbp1l Prxl2b Hp Maob Apoa1 Hbs1l Cyp7a1 Ca5a Tmem14c Serpina11 Cp Egfr Mbl1 Ip6k1 Grhpr Ubald1 Plcg1 Stard10 Cisd3
Cd302 Abcb11 Cfi Gstp1 Fmo5 Use1 Serpina10 Gck Cxcl9 C1qa Agt Irf2bpl Txn1 Enc1 Fmo1 Fgf9 Pgk1 Furin Adipor2 Rpl12 Cldn3 Secisbp2l Tyrobp Slco2b1 Orm1
Hsd17b6 Enpp3 Arl6ip5 Babam2 Klf6 Ftcd C5h1orf50 Scarb1 HSD3B C2 Rpsa C9 Serping1 Pck1 F5 Fbxw5 Ddx24 Cmc1 Cyp2c6 Med25 Btg2 Acads Atp13a1 Ctss Coa5
Nr1i2 Cavin2 Sar1b Pc Trap1 Zfp36 Pgls Rps10 Dnase1l3 Parl Psmd2 Stt3b Adh1c Tmem97 Retreg1 Clns1a Kcnb1 Vtn Itpa Arap1 Scp2 Zfp36l1 Atp1b1 Pgap2 Cope
Emc3 Prodh1 Mpst Trib1 Fasn Acsl4 Abat Cpb2 Dlc1 Kat2b Herpud1 Csnk1d C1qc Abcc2 Apcs Egr1 Cyp1a2 Gchfr Cideb Rab29 Dcxr Lypla2 Lrp1 Fahd2a Mrpl16
Cyp2f4 Septin9 Rps5 Tmem176a Tln1 Fmc1 Nr1h4 Stap2 Sult1a1 Mst1 Alad Nherf1 As3mt Ppp1r3c Pkdcc Ndufa3 Rtl8a Fads1 Itih4 Spp2 Pigr Rhog Haao G6pc1 Uqcc2
Mrps16 H1f0 Bhlhe40 Dusp5 Dusp11 Cops9 Nrbp2 Fads2 Comt Vps25 Tmed7 Apoa2 Nupr1 Ndufs7 Dhrs3 C4bpb Dalrd3 C17h6orf62-ps1 Churc1 Timm13 Tcea3 Rps19 Macrod1 Slc38a4 Cyp2a2
Atf3 Anpep Pdk4 Copz1 Depp1 Klf9 Cd74 Olr1 Mlycd Xylb Rex1bd Ndufb8 Fdft1 Rack1 RT1-Da Ptpn21 Btbd2 Clu Pfkfb1 Ncoa1 Map2k5 Ephx2 Gdf15 Tmem256 Retsat
Rexo2 Itih3 Slc22a7 Dph3 Slc25a10 Lman1 Lcat Lamp1 Apoa5 P2ry2 Dgat2 Mrps24 Gadd45a Nedd8 Decr1 Zfp354a Hsd17b10 Atp5mc2 Abcc6 Lamtor2 Slc25a25 Rps8 Mat1a Tent2 Gstm1
Cpt1a Pitpnb Macroh2a1 Mif Dnajc3 Serpina3c Dnajb9 Cox7b C1qb Cyp3a18 Pnrc1 Swi5 Serpina3m Eif5 Mrps7 Gda Mtarc2 Cd14 Clk4 Slc38a2 Tle5 Ahcy Stat3 Plpp3 Timm10
Gstt3 Atp2b1 C4bpa Reep6 Eci3 Gnmt Rdh16 Tob2 Ddx6 Serpina3n Dennd2b Tmed9 Psma6 Rpp14 Dhrs1 Hrg Hnrnpm Pts Notch2 Abhd17c Atp5po Ctsl RGD1564906 Aspg Ei24
Csad Sec31a Wfdc2 Emc10 Acadvl LOC679725 Per1 Atp5f1d Ier2 Pttg1ip Plg Slc10a1 Rbpms2 Pi4ka Junb Pgam1 Fos C3 Rbis Ndufa5 Slc22a18 Mrpl15 Bckdhb Diaph1

Down-regulated or lower (301):
Aadat, Acaa2, Acadl, Acadm, Acat1, Acly, Acsl1, Acsl3, Adi1, Adora3, Adss2, Adtrp, Auh, Akap4, Akr1a1, Akr1c14, Akr1d1, Akr7a3, Akt1, Alas2, Alb, Aldh3a2, Aldh6a1, Amacr, Amfr,
Ammecr1l, Anapc11, Ang, Aox1, Apoe, Arf4, Arg1, Atp5mc1, Atp5mc3, Atp5pb, Atp6ap2, Atp6v0b, Avpr1a, Azgp1, Baat, Bach1, Banf1, Bcap31, Bkgd, Bri3, Bsg, Btf3, Bzw1, Ca3, Canx,
Capn15, Cavin3, Ccdc126, Ccdc47, Ccl6, Cd63, Cdc50a, Cdo1, Cela1, Ces1c, CES5, Cib2, Cisd1, Clp1, Cltc, Cmbl, Cmpk1, Col18a1, Creg1, Creld2, Crem, Crot, Csrp1, Cth, Ctsc,
Ctsf, Cxcl12, Cyb5a, Cycs, Cyp2c11, Cyp2e1, Cyp3a23-3a1, Cyp4f6, Cyp51, Ddc, Dhtkd1, Dnaja2, Dpyd, Dram2, Dstn, Echs1, Eef2, Eln, Enpep, Enpp2, Ephx1, Etfb, Fabp1, Fabp7, Fbp1,
Fetub, Fgb, Fkbp1a, Fth1, G0s2, Gabarap, Gamt, Gbe1, Gc, Gclc, Gclm, Gdi2, Gk, Glod5, Glul, Glyatl2, Gne, Gnpnat1, Gsta2, Hacl1, Hadh, Hao2, Hhex, Hibadh, Hmga2,
Hmgn1, Hnrnpk, Hoga1, Hprt1, Hsbp1, Hsd17b2, Hspa5, Hspa8, Hspe1, Ibsp, Icam1, Idi1, Inhbe, Inmt, Isca2, Kcna2, Kdelr2, Klkb1, Kmo, Lamp2, Ldha, Ldhal1, Lgals8, Lipc, LOC120101643,
LOC120102456, LOC366772, LOC685548, Luc7l2, Mal2, Manf, Marchf6, Mcee, Mgat3, Mgst1, Mpc1, Mpnd, Mrfap1, Mtch2, Mvd, Nap1l4, Napa, Ndfip1, Ninj1, Nipsnap3a, Nit2, Nlgn2, Nme1, Nnt, Nop9,
Npm1, Nrep, Oas1k, Osgin1, Otc, Pabir1, Pacc1, Pah, Papss2, Park7, Pcbp1, Pdia4, Pdia5, Pecr, Pemt, Perp, Pgrmc1, Phb2, Pkp2, Plbd1, Pole4, Pon1, Pon2, Popdc2, Ppm1a,
Ppp4r3a, Prdx1, Prkd3, Prph, Psma1, Psma4, Psmb2, Psmb9, Psmc2, Psmd13, Psmd4, Psme2, Pxmp2, Rab11a, Rab5if, Rarres2, Rbbp7, RGD1563521, RGD1565157, RGD1565889, Rida, Rnase4, Rnls, Rpl23, Rpl29,
Rpl39, Rpl6, Rps11, Rps17, Rps3a, Rrp7a, Sc5d, Sccpdh, Sdf2l1, Sdhb, Sdhd, Selenof, Selenop, Selenow, Serp1, Serpind1, Shfl, Slc16a1, Slc25a30, Slc2a2, Slc34a2, Slc66a2, Slpi, Smagp, Smim14,
Smpd1, Snw1, Sod1, Son, Sparc, Spcs3, Srd5a1, Srsf5, Ssx2ip, Stac3, Stmn1, Sub1, Sult1b1, SULT1C1, Sult1e1, Sult2a1, Tacr1, Tagln2, Tars1, Tbca, Tcp1, Timm8a1, Tm4sf4, Tm9sf2, Tmbim6,
Tmcc2, Tmed2, Tmem150a, Tmem205, Tpt1, Tram1, Trir, Tsen34, Tsku, Tspan12, Tst, Tubb4b, Ube2b, Ubqln1, Ugdh, Ugp2, Ugt2b15, Unc50, Uqcrc2, Uqcrh, Vegfa, Vkorc1, Vps29, Vps51, Wsb2,
Zfand6

Gene list: Chloroform-600 mg/kg in Water-Rat-Liver-5d
